Organism: Homo sapiens
Source: DSigDB
Evidence: expression signature from Connectivity Map microarrays

Down in HL60 cells (2):
- NEAT1 (nuclear paraspeckle assembly transcript 1)
- MIR612 (microRNA 612)

Up in MCF7 cells (3):
- IFI27 (interferon alpha inducible protein 27)
- IFI6 (interferon alpha inducible protein 6)
- IFITM1 (interferon induced transmembrane protein 1)

Compound: altizide
